GATA4 ABLATION S105 PHOSPHORYLATION SITE MOUSE GSE30314 CREEDSID GENE 837 UP
Mus musculus (genes given as human orthologs), ChEA3 benchmark signatures

Content: genes that go up after a single transcription factor is knocked out, knocked down or overexpressed (GEO study)

Genes (191):
SNORD68, SEC61G, AOX1, ESRP2, FBXO32, MRPS34, TBCA, TUSC1, HYI, TAB1, FLOT1, SNORD32A, NDUFS5, CTSE, MRPS18C, POFUT4, WDR83, ENPP5, FBXO44, PTS, RPL13A, MRI1, MLF1, SH2D4A, CENPF,
TRMT10C, RRAD, SNORA24, SNORA44, HAGH, GNAO1, MIR670, BBS7, FIS1, SCARNA17, SNORA61, COXFA4, CACNA1G, RHOBTB3, LONRF1, MRPL22, MRPS31, HEBP2, FGF14, SELENBP1, EPHB1, RSPH1, UBLCP1, TTN, UQCR10,
SNORA2B, DYM, MGST3, GBP2, PTTG1, H2BC14, ATP5MG, MCCC1, FAHD2A, NNT, GLTPD2, SLC22A12, CDHR2, MIEF2, SNORD15B, DDX59, MYLK3, RRM2B, AMPH, ACYP2, CLNK, B3GNT3, SNORA33, ADHFE1, DCTD,
TMEM70, HMGCL, C1QTNF2, BOD1, EIF4A2, SNORD103C, CDC37, ARC, IL15, ATG4C, MEGF9, F2RL1, PRND, NDRG4, SCN4B, SLC40A1, HEBP1, SPA17, RPS29, COX6B2, GMPR, EFEMP1, PLPPR4, FOS, SNORA23,
H2AC1, TUSC3, GP1BA, H4C8, RPLP1, ERBB4, TMEM37, MIR99A, MIR505, ELOVL7, GBP4, HFE, NDUFS6, NDUFA5, NHERF4, CCL5, FAM81A, ZBTB5, OPN4, SNORD33, ART1, HEMK1, HLF, ATP6V1G1, CFAP61,
MICOS10, MIR375, ERLEC1, SELENOS, TCAP, SNAPC3, SNORA3A, DBP, UBL5, EXTL1, MIR15A, SNRPE, CILP2, ECHDC2, HDDC2, TMEM256, IFNL3, GRM2, LSM4, CHRNE, CD274, SNORA30, RBL2, KRT8, NRN1,
CHCHD1, SIRAL2, NDUFA1, MID1IP1, SNORD47, GIN1, SNORD87, SNORD14D, STMN1, PM20D1, PER3, GPR137B, RNU12, MC1R, IER3, MPST, RMRP, PIK3IP1, CACNG6, SNORA74A, SNORD35B, INPP1, PPT1, DNAJC15, INMT,
PDE1C, SNORD53, NAP1L1, WDFY1, NUDT6, GBP3, FGF2, SNORD118, RNY1, MRPS21, TXNIP, RHOBTB1, EPN3, MRPS9, BOLA3, CRNDE
